# BRD-K49055432_A66_MCF7_24_h_1.11_um

Organism: Homo sapiens
Source: Harmonizome dataset LINCS L1000 CMAP Signatures of Differentially Expressed Genes for Small Molecules
Set type: small molecule perturbation
Association: gene-small molecule associations by differential expression of gene following small molecule perturbation
Measurement: gene expression by L1000 assay

Increased expression (50):
- YPEL5 (yippee like 5)
- OAT (ornithine aminotransferase)
- CXCL14 (C-X-C motif chemokine ligand 14)
- GPRC5A (G protein-coupled receptor class C group 5 member A)
- FHOD3 (formin homology 2 domain containing 3)
- CRELD2 (CRELD disulfide isomerase 2)
- CEACAM6 (CEA cell adhesion molecule 6)
- SWAP70 (switching B cell complex subunit SWAP70)
- ADD3 (adducin 3)
- BANK1 (B cell scaffold protein with ankyrin repeats 1)
- WFDC2 (WAP four-disulfide core domain 2)
- UGCG (UDP-glucose ceramide glucosyltransferase)
- RRP12 (ribosomal RNA processing 12 homolog)
- PTGS1 (prostaglandin-endoperoxide synthase 1)
- MGLL (monoglyceride lipase)
- SC5D (sterol-C5-desaturase)
- LRRC17 (leucine rich repeat containing 17)
- IGKC (immunoglobulin kappa constant)
- MMP7 (matrix metallopeptidase 7)
- GDF15 (growth differentiation factor 15)
- GREM1 (gremlin 1, DAN family BMP antagonist)
- TMT1A (thiol methyltransferase 1A)
- TBC1D9 (TBC1 domain family member 9)
- MAFF (MAF bZIP transcription factor F)
- FDFT1 (farnesyl-diphosphate farnesyltransferase 1)
- RHOBTB3 (Rho related BTB domain containing 3)
- CEACAM1 (CEA cell adhesion molecule 1)
- TSPAN3 (tetraspanin 3)
- FHL1 (four and a half LIM domains 1)
- BTG1 (BTG anti-proliferation factor 1)
- SRPX (sushi repeat containing protein X-linked)
- NRIP1 (nuclear receptor interacting protein 1)
- KRT23 (keratin 23)
- SCNN1A (sodium channel epithelial 1 subunit alpha)
- TGFA (transforming growth factor alpha)
- 1060P11.3
- RPS4Y1 (ribosomal protein S4 Y-linked 1)
- SEL1L3 (SEL1L family member 3)
- RABGAP1L (RAB GTPase activating protein 1 like)
- KDM5D (lysine demethylase 5D)
- SLC26A2 (solute carrier family 26 member 2)
- CDK6 (cyclin dependent kinase 6)
- DCN (decorin)
- FADS1 (fatty acid desaturase 1)
- SELENOP (selenoprotein P)
- TPR (translocated promoter region, nuclear basket protein)
- MS4A1 (membrane spanning 4-domains A1)
- CEACAM5 (CEA cell adhesion molecule 5)
- LTF (lactotransferrin)
- PLAT (plasminogen activator, tissue type)

Decreased expression (35):
AKR1B10 BZW2 CD93 CLEC11A CRIP2 CXCL5 CYCS ENO1 ENPP2 GGCT ID4 IFRD2 IGFBP2 IL13RA2 ITGAV ITM2A KPNA2 LPAR6 LSM5 MCAM METRN MT1X PEG3 PLK1 PLS3
POLD2 REG1A REG3A RGCC S100A10 SDC2 SEC61G TCTN1 UPP1 XIST
